LJP006 LNCAP 24H-WZ-4-145-0.12
Homo sapiens, Enrichr library LINCS L1000 Chem Pert

Set type: genes differentially expressed after treatment with a drug or compound
Resource: https://clue.io/

Up-regulated or higher (51):
ABCC4, ALDH1A2, ALOX5AP, AOC1, APOD, BEX1, CHN1, CLEC11A, CNDP2, COX7A1, CPE, DLK1, DUSP6, ENPP2, F13A1, FOLH1, GABBR1, ITGAM, JADE2, KLK10, LMO2, MME, MYBPC1, MYL9, MYO6,
NCOA2, NT5E, OXA1L, PEG3, PLBD1, PLEKHB1, POU2AF1, PTGIS, RAB25, RBP1, RGS4, RNASE1, RNASET2, SCD5, SERINC5, SH3BGRL, SNX2, SST, STAR, STEAP1, SYT1, TLK2, VSNL1, WASHC4, WIF1,
WSB1

Down-regulated or lower (88):
- APOBEC3B (apolipoprotein B mRNA editing enzyme catalytic subunit 3B)
- ASF1B (anti-silencing function 1B histone chaperone)
- ASS1 (argininosuccinate synthase 1)
- ATAD2 (ATPase family AAA domain containing 2)
- BIRC5 (baculoviral IAP repeat containing 5)
- BRCA1 (BRCA1 DNA repair associated)
- BTG3 (BTG anti-proliferation factor 3)
- CA12 (carbonic anhydrase 12)
- CCNA2 (cyclin A2)
- CCNE2 (cyclin E2)
- CDC20 (cell division cycle 20)
- CDC25A (cell division cycle 25A)
- CDC6 (cell division cycle 6)
- CDC7 (cell division cycle 7)
- CDCA4 (cell division cycle associated 4)
- CDK1 (cyclin dependent kinase 1)
- CDKN3 (cyclin dependent kinase inhibitor 3)
- CENPA (centromere protein A)
- CENPU (centromere protein U)
- CHEK2 (checkpoint kinase 2)
- CPA3 (carboxypeptidase A3)
- CYP4B1 (cytochrome P450 family 4 subfamily B member 1)
- DCK (deoxycytidine kinase)
- DIO1 (iodothyronine deiodinase 1)
- DLGAP5 (DLG associated protein 5)
- DTL (denticleless E3 ubiquitin protein ligase adapter)
- E2F2 (E2F transcription factor 2)
- FANCI (FA complementation group I)
- FEN1 (flap structure-specific endonuclease 1)
- GINS1 (GINS complex subunit 1)
- GINS2 (GINS complex subunit 2)
- GNAS (GNAS complex locus)
- GTSE1 (G2 and S-phase expressed 1)
- GZMB (granzyme B)
- KIF15 (kinesin family member 15)
- KIF20A (kinesin family member 20A)
- LIG1 (DNA ligase 1)
- LMNB1 (lamin B1)
- MAD2L1 (mitotic arrest deficient 2 like 1)
- MAL (mal, T cell differentiation protein (MAL blood group))
- MCM10 (minichromosome maintenance 10 replication initiation factor)
- MCM4 (minichromosome maintenance complex component 4)
- MCM5 (minichromosome maintenance complex component 5)
- MCM6 (minichromosome maintenance complex component 6)
- MCM7 (minichromosome maintenance complex component 7)
- MELK (maternal embryonic leucine zipper kinase)
- MKI67 (marker of proliferation Ki-67)
- MSH2 (mutS homolog 2)
- MYBL2 (MYB proto-oncogene like 2)
- NCAPG2 (non-SMC condensin II complex subunit G2)
- NDC80 (NDC80 kinetochore complex component)
- NPR3 (natriuretic peptide receptor 3)
- NPY1R (neuropeptide Y receptor Y1)
- NUSAP1 (nucleolar and spindle associated protein 1)
- PBK (PDZ binding kinase)
- PCLAF (PCNA clamp associated factor)
- PLK1 (polo like kinase 1)
- PRC1 (protein regulator of cytokinesis 1)
- PRIM1 (DNA primase subunit 1)
- PTGS2 (prostaglandin-endoperoxide synthase 2)
- RAD51 (RAD51 recombinase)
- RFC3 (replication factor C subunit 3)
- RFC5 (replication factor C subunit 5)
- RGS1 (regulator of G protein signaling 1)
- RNASEH2A (ribonuclease H2 subunit A)
- RPA2 (replication protein A2)
- RPA3 (replication protein A3)
- RRM2 (ribonucleotide reductase regulatory subunit M2)
- S100A2 (S100 calcium binding protein A2)
- SERPINA6 (serpin family A member 6)
- SERPINE2 (serpin family E member 2)
- SFN (stratifin)
- SLC1A4 (solute carrier family 1 member 4)
- SLC25A15 (solute carrier family 25 member 15)
- SLC27A2 (solute carrier family 27 member 2)
- SMC2 (structural maintenance of chromosomes 2)
- SUV39H1 (SUV39H1 histone lysine methyltransferase)
- TACC3 (transforming acidic coiled-coil containing protein 3)
- THBD (thrombomodulin)
- TIMELESS (timeless circadian regulator)
- TOP2A (DNA topoisomerase II alpha)
- TPX2 (TPX2 microtubule nucleation factor)
- TRD (T cell receptor delta locus)
- TSPAN13 (tetraspanin 13)
- TYMS (thymidylate synthetase)
- UBE2C (ubiquitin conjugating enzyme E2 C)
- UBE2S (ubiquitin conjugating enzyme E2 S)
- ZWILCH (zwilch kinetochore protein)
